Set: BRD-K18595892_1-{[2-(4-chlorophenyl)-5-methyl-1,3-oxazol-4-yl]methyl}-N-[2-(dipropylamino)ethyl]piperidine-4-carboxamide_A375_6.0_h_10.0_um
Species: Homo sapiens
Database: Harmonizome dataset LINCS L1000 CMAP Signatures of Differentially Expressed Genes for Small Molecules
Set type: small molecule perturbation
Association: gene-small molecule associations by differential expression of gene following small molecule perturbation
Measurement: gene expression by L1000 assay

Increased expression (85):
NUPR1, CDKN1C, IGL, IGHM, SLC2A6, VPS13C, BNIP3L, HMGCS1, ALDOC, ITGBL1, SRPX, TMEM176B, IGKV3-20, MSMO1, MGP, SPON1, KRT14, MAFB, SLA, PHYH, CTSZ, NOL3, IDI1, WDR7, 1060P11.3,
INSIG1, FAR2, NRN1, TFPI, FAM13A, DCN, MTF2, FOXD1, RPS11, FOLR1, HMGCR, MXI1, VEGFA, LDLR, RPL27A, TENT5A, SERPINE2, FBN1, CLIC2, FADS1, SCD, IFITM1, MAN1A1, LPL, BNIP3,
CALCA, DDIT4, HEPH, SYNE3, PDGFRL, HTATIP2, RRAGD, FABP7, LEPR, CPVL, HMOX1, ANKRD10, RPL37A, CFH, HOXC6, NEFL, VCAM1, DEPP1, RPL38, CD302, NGRN, SFRP4, VSIG4, FZD7, ME1,
IRS2, TXNL1, CD36, IKZF1, NFATC1, MAP2K5, SQLE, TMEM176A, DACT1, DHCR7

Decreased expression (52):
- PALLD (palladin, cytoskeletal associated protein)
- CD24 (CD24 molecule)
- CLCA4 (chloride channel accessory 4)
- ALOX5AP (arachidonate 5-lipoxygenase activating protein)
- PTP4A1 (protein tyrosine phosphatase 4A1)
- ARNT2 (aryl hydrocarbon receptor nuclear translocator 2)
- ZNF185 (zinc finger protein 185 with LIM domain)
- CITED2 (Cbp/p300 interacting transactivator with ED-rich tail 2)
- ID3 (inhibitor of DNA binding 3)
- CD9 (CD9 molecule)
- EXT1 (exostosin glycosyltransferase 1)
- INAVA (innate immunity activator)
- PLAC8 (placenta associated 8)
- COPS7A (COP9 signalosome subunit 7A)
- COL9A2 (collagen type IX alpha 2 chain)
- POU2AF1 (POU class 2 homeobox associating factor 1)
- S100P (S100 calcium binding protein P)
- IL1RN (interleukin 1 receptor antagonist)
- FXYD3 (FXYD domain containing ion transport regulator 3)
- SCGB2A1 (secretoglobin family 2A member 1)
- ANXA3 (annexin A3)
- TMPRSS2 (transmembrane serine protease 2)
- FLNA (filamin A)
- ADAM9 (ADAM metallopeptidase domain 9)
- WDR1 (WD repeat domain 1)
- SPARC (secreted protein acidic and cysteine rich)
- KRT7 (keratin 7)
- CCN1 (cellular communication network factor 1)
- PDIA3 (protein disulfide isomerase family A member 3)
- MLF2 (myeloid leukemia factor 2)
- DDX10 (DEAD-box helicase 10)
- GPRC5A (G protein-coupled receptor class C group 5 member A)
- KAZN (kazrin, periplakin interacting protein)
- PLXNB2 (plexin B2)
- LAMP1 (lysosome associated membrane protein 1)
- RNF167 (ring finger protein 167)
- FCHO1 (FCH and mu domain containing endocytic adaptor 1)
- TNFSF10 (TNF superfamily member 10)
- TPM4 (tropomyosin 4)
- CTNND1 (catenin delta 1)
- FGFR3 (fibroblast growth factor receptor 3)
- TUFT1 (tuftelin 1)
- FOXF2 (forkhead box F2)
- SDC1 (syndecan 1)
- ACTN1 (actinin alpha 1)
- SLC16A3 (solute carrier family 16 member 3)
- MYH10 (myosin heavy chain 10)
- COL4A5 (collagen type IV alpha 5 chain)
- CXADR (CXADR cell adhesion molecule)
- TACSTD2 (tumor associated calcium signal transducer 2)
- KRT13 (keratin 13)
- HLA-DQA1 (major histocompatibility complex, class II, DQ alpha 1)
